# nasopharynx carcinoma DOID-9261 human GSE12452 sample 777

Organism: Homo sapiens
Source: Enrichr library Disease Perturbations from GEO
Set type: genes differentially expressed in disease samples or models against controls
Resource: http://www.ncbi.nlm.nih.gov/geo/

Up-regulated or higher (167):
SPARC, GZMH, DEPDC1B, EMP3, RAI14, OVOS2P, LAP3, CD163, GUCY1A1, IFIT3, SERPING1, BUB1B, C6orf141, IFI44, TWIST1, CRTAM, ZIC2, COL3A1, LGALS1, SULF1, GHR, LAMB1, COL15A1, SLAMF8, GINS1,
C1QB, FPR3, LOC100510692, HERC5, SPP1, LIFR, PKDCC, ASPN, COL10A1, MS4A4A, APOC1, C3AR1, COL1A1, NKG7, LOC100509635, NDC80, IGSF6, GMNN, LUM, CCR5, CAV1, DTL, ANKRD36, VCAN, ADAMDEC1,
TOP2A, CCL3, FN1, RAD51AP1, NUF2, PCDH8, PRKAR2B, THBS2, FZD7, BST2, MASTL, TNFAIP6, MEST, LHX2, RSAD2, DDX60, CMPK2, PLA2G7, KLRC1, TNFSF4, CXCL9, IFNG, FCGR1BP, RARRES1, TGFBI,
TMEM200A, PTGS2, ZNF367, COL5A2, OIP5, ANKRD29, STAT1, CEP55, ZWINT, GNLY, FNDC1, CDC7, COL6A3, ISG15, FCER1G, INHBA, ZNF22, COL4A1, TARP, NEDD1, NNMT, FCGR3B, HOXC6, TNFSF13B, ITGA1,
KIF11, RACGAP1, BMP2, IFI6, CHN1, OLFML2B, TENM2, COL4A2, GALNT11, USP18, TFEC, MAD2L1, MELK, CXCL10, CXCL11, CCL19, TTK, PCOLCE2, CENPK, GZMA, MNDA, PTX3, CKS2, LOC100507286, FJX1,
FCGR1CP, MMP1, CTHRC1, TRGC2, VRK2, CCNB1, CD14, TYROBP, COL1A2, CALB1, C1QA, IFIT1, SELE, IL15, TRPA1, LOC100288985, STAR, EIF1AY, CSAG3, POSTN, PLXDC2, CCL4, IFI44L, GREM1, CTSL,
RCN1, XAF1, AACSP1, PRDX4, CCL8, EPB41L3, GZMB, PRC1, CCL5, CCL2, GBP1, ABCA3, VASH2, PBK, C1QC, GBP5, ID2

Down-regulated or lower (433):
AADAC, ABCA13, ABCB1, ABLIM1, ADGB, ADGRF1, ADH1C, ADH7, ADIRF, AGBL2, AGR2, AGR3, AKAP14, AKR1B10, AKR1C2, AKR1C3, ALCAM, ALDH1A1, ALDH1A3, ALDH3A1, AMY1A, ANKRD35, ANXA1, ANXA9, APOBEC3A,
AQP3, ARMC2, ARMC3, ASS1, ATP12A, ATP1B1, B3GNT7, BACH2, BANK1, BASP1, BBOF1, BLNK, BPIFB1, C11orf52, C11orf97, C16orf54, C19orf33, C1orf116, C1orf87, C7orf57, CALML5, CAPN14, CAPS, CAPSL, CATSPERD,
CCDC146, CCDC17, CCDC190, CCDC74B, CCDC78, CCDC81, CCN2, CCR6, CD19, CD1C, CD1D, CD52, CD55, CD72, CDC20B, CDH26, CDHR3, CDS1, CEACAM5, CEACAM6, CES1, CETN2, CFAP107, CFAP126, CFAP184,
CFAP206, CFAP210, CFAP251, CFAP263, CFAP276, CFAP299, CFAP300, CFAP44, CFAP45, CFAP52, CFAP53, CFAP70, CFAP90, CFAP95, CGN, CHL1, CHST6, CHST9, CIMAP3, CIMIP1, CIPC, CKB, CKMT1A, CLCA2, CLCA4,
CLDN10, CLDN23, CLDN3, CLDN7, CLIC3, CLIC6, CLLU1, CLU, CNFN, COXFA4L3, CR2, CRCT1, CRNN, CRYM, CSTA, CTSV, CXCL1, CXCL14, CXCL17, CXXC5, CYP2B6, CYP2C18, CYP4B1, CYP4X1, CYSRT1,
DAW1, DHCR24, DHRS9, DMKN, DNAAF11, DNAAF6, DNAH12, DNAH5, DNAH9, DNAI2, DNAI3, DNAI4, DNAI7, DNALI1, DNER, DRC1, DRC10, DRC12, DUOX2, DYDC2, DYNLRB2, DYNLT3, DYNLT5, EBF1, ECRG4,
EFHB, EFHC1, EFHC2, EGR3, ELF3, ELL3, ENKUR, ENPP4, EP300-AS1, EPHA2, EPHX3, ERICH3, ERICH5, EVA1C, EYA1, EYA2, F3, FAM174A, FAM216B, FAM221A, FAM229B, FAM3B, FAM3D, FAM81B, FANK1,
FBXO15, FCRL1, FCRL4, FCRLA, FOXA1, GABRP, GAPT, GBP6, GCNT3, GDA, GDPD3, GGT6, GJB6, GLTP, GMDS, GNE, GON7, GPR18, GPRC5A, GRAMD1C, GRHL3, GSKIP, GSTA1, GSTA3, H1-2,
H2BC21, HEY1, HOATZ, HS3ST6, ID1, IFTAP, IL1R2, IL20RB, IL33, INAVA, IQUB, IRAG2, JCHAIN, KBTBD8, KCNE1, KCNRG, KIF21A, KLF5, KRT13, KRT14, KRT18, KRT23, KRT24, KRT4, KRT6A,
KRT6C, KRT80, KRTDAP, LCN2, LINC01215, LIPH, LMO2, LOC100506582, LOC100506777, LOC100507273, LOC101927416, LOC439911, LOC728196, LRG1, LRP11, LRRC10B, LRRC34, LRRC46, LTF, LYPD3, MAL, MAL2, MALL, MANSC1, MAOA,
MB, MDH1B, MEIS2, MEIS3P1, MGLL, MLF1, MLPH, MMP10, MNS1, MORN5, MS4A1, MS4A8, MSLN, MSMB, MT3, MUC1, MUC13, MUC15, MUC16, MUC20, MUC4, NBEA, NME5, NMU, NQO1,
NR4A2, NTN4, ODAD1, ODAD4, OSCP1, OXTR, P2RX5, PACRG, PCP4L1, PFN2, PGCKA1, PI3, PIERCE1, PIGR, PIK3C2B, PIP, PIR, PLAC8, PLAG1, PLEKHS1, PLS1, POU2AF1, PPL, PPP1R14C, PROM1,
PRR15, PRSS23, PSCA, PTPRZ1, RAB11FIP1, RAB38, RALGPS2, RASSF9, RBM20, RBM24, RGS13, RHCG, RHOH, RHPN2, RIBC2, RIIAD1, RIPOR2, ROPN1L, RPTN, RRAD, RSPH1, RSPH10B, RSPH4A, RSPH9, S100A12,
S100A2, S100A8, S100A9, S100P, SAA2, SAA4, SAXO2, SCEL, SCGB1A1, SCGB2A1, SCUBE2, SDCBP2, SDR16C5, SERPINB11, SERPINB2, SERPINB3, SERPINB4, SERPINB7, SGMS2, SH3BGRL2, SLC15A2, SLC16A9, SLC22A16, SLC22A4, SLC27A2,
SLC27A6, SLC2A10, SLC44A4, SLC6A14, SLPI, SMAGP, SMIM22, SMIM5, SNTN, SNX31, SPA17, SPAG1, SPAG17, SPAG6, SPATA17, SPATA18, SPINK5, SPINK7, SPMIP6, SPRR1A, SPRR1B, SPRR2B, SPRR3, SRD5A3, ST6GALNAC1,
STAP1, STATH, STOML3, SYBU, TCL1A, TEKT1, TEKT2, TFF3, TJP3, TMC4, TMC5, TMEM125, TMEM154, TMEM190, TMEM231, TMEM232, TMEM45B, TMPRSS11B, TMPRSS11D, TMPRSS11E, TMPRSS4, TNFRSF21, TOGARAM2, TOX3, TP53INP2,
TPPP3, TPRG1, TSGA10, TSLP, TSPAN1, TSPAN6, TTC29, TTC9, TUBA1A, TUBA4B, TUBB3, TUBB4B, UBXN10, UGT1A10, UGT1A4, UPK1B, VPREB3, VPS37B, VSIG2, VWA5A, WASIR1, WDR49, WDR54, WFDC2, WFDC21P,
ZBBX, ZC2HC1C, ZC3H12D, ZDHHC11, ZMYND10, ZMYND12, ZNF185, ZNF750

Study: GSE12452
